Organism: Homo sapiens
Source: Harmonizome dataset LINCS L1000 CMAP Chemical Perturbation Consensus Signatures
Set type: small molecule perturbation
Association: gene-small molecule associations by differential expression of gene following small molecule perturbation
Measurement: gene expression by L1000 assay

Increased expression (178):
HBB, TTC4, TRIAP1, PRRX1, MLX, SCNM1, CDC25A, NOL11, MRPS27, TMEM11, LY6G6D, PFDN1, SCN2A, ACTL6B, PSRC1, FKBPL, DRG1, MRPL2, BIRC5, EDA2R, DSCR4, PPP1R2C, KCNC4, APOC2, COX10,
PSMB6, CENPA, ZSCAN12, POU4F2, CLASP2, NUDT1, ASGR2, GRWD1, TARBP2, FAF1, LYL1, TG, RGS13, TAGLN3, DLEU1, KIF18B, DDX47, SNAP91, CYP7B1, POLE3, ASIC2, SLC27A5, GPR3, MRPL22, HCRT,
STMN4, TIAL1, SRSF3, ADRA1D, MAK16, PUS7L, TIMM8A, ACKR5, NUBP2, COPS3, COA7, DGKI, RERGL, CSF3R, SGCB, HPD, THY1, DEK, MRPL9, CCNB1, PIAS2, FOXL1, HCRTR2, GPATCH4, MED27,
TIMM50, NGDN, SRF, POLD3, CINP, CPN2, SEPTIN7, VAX2, TAT, GPN1, HPX, SZRD1, CDCA3, HBD, TIMM10, CCL16, CA5A, DSCC1, ORC1, EIF2B3, RRP8, NME8, FOXA2, ACOT9, GABRA1,
UBE2C, MYT1L, MED20, ETF1, SV2B, ASNSD1, COPS7B, MPP3, PTTG3P, RPS28, DENND1A, ZNF35, STMN2, SDHAF1, ZNF76, LST1, TRMT9B, IL1RN, LPAL2, ANAPC15, CDC27, BRINP1, CCNB2, DLG2, MEA1,
KALRN, TBCC, MAGEA8, MRPL35, LSM2, CDKN2C, SFXN1, HOXC8, AURKA, STAG3L4, CEBPA, TNF, F12, PAK1IP1, SLC19A4P, RAD51, C1orf216, H1-3, PAX3, FRS3, MYOM1, PRL, MIOS, DIMT1, CATSPERG,
SLC14A1, CHI3L1, SURF2, UBE2NL, MYH1, RIC8A, FPR1, CNN2, GLMN, IRAG2, FADD, LSM14A, RNASEH2B, PPP3CB, KCMF1, FANCE, PAK4, PSMB5, POLR3K, HLA-F-AS1, SLC22A3, MRPL58, RABIF, COPS4, H1-4,
MAP3K20, PHACTR1, MRM2

Decreased expression (165):
SDF2L1, HSP90B1, HERPUD1, FDFT1, XBP1, PDIA4, LSS, PDIA6, HMGCS1, CRELD2, ACSL3, KATNB1, HSPA5, DDIT4, HYOU1, PCK2, FADS1, UGDH, MANF, SEC63, OPN3, SCD, DHCR7, TSC22D3, DNAJC10,
PELI2, CREB3L2, TMEM97, EPRS1, SQLE, SMIM14, PI4K2A, PEG10, MSMO1, PCSK5, AACS, PDIA3, FDPS, CRYBG1, OAT, DHCR24, BAG3, LRIG1, IRF4, SLC35B1, DNAJB2, MBNL2, PTPRE, FKBP2, SEL1L,
RCBTB1, LDLR, LRPAP1, MKNK2, MCOLN3, ERG28, HSD17B7, PNRC1, BCL2L13, SPCS3, ARID5B, ATXN2L, P2RX4, SLC35A2, DNAJB9, RUFY2, HSPA6, NUCB2, NFKB2, SREBF2, RPS6KA2, COBL, CERS4, RAD9A, AGR2,
MFSD6, CTSL, IGF1R, CYP51A1, P4HB, WFS1, FH, RAB21, CDK2AP2, NEAT1, MGLL, NEDD9, ZSCAN18, PLEKHS1, PIGG, RPGRIP1L, WIPI1, PELI1, ZNF706, SPTLC2, ST6GALNAC4, GOLGB1, DOCK10, RAPSN, LPIN1,
EXPH5, PLCE1, ZKSCAN1, HMGCR, GMPPA, CALU, CALCOCO1, RABAC1, PMM1, TFG, PDE8A, WDR91, SEMA4D, TM7SF2, TMEM50A, DDOST, NIBAN1, ATF7IP2, SLC33A1, ECHDC3, SERINC3, CUX1, MXD4, SLC2A6, OGA,
LIMCH1, CD55, TPP2, P2RY14, AIFM1, ARMCX3, GFPT1, IDI1, PGRMC1, TJP3, ATP2A2, TTC17, SLC38A7, MAGEC1, SOAT1, KTN1, EIF2AK3, EZR, SEMA3A, SYNE2, RASAL2, FICD, HMGCL, SSR4, MVD,
UTRN, PSAT1, SGCE, RBM47, PBXIP1, IBTK, CARMIL1, PDK3, OPTN, CPM, ZNF516, CUEDC1, TLE4, IGF2R, PLLP

Gene set: BRD-K78931693
